Organism: Homo sapiens
Source: Enrichr library L1000 Kinase and GPCR Perturbations
Set type: genes differentially expressed after knockdown, knockout, mutation or overexpression of the named gene
Resource: https://clue.io/

Up-regulated or higher (300):
KIAA0753, PSKH1, ERC1, HBB, MYCT1, APAF1, GFOD1, KDM6B, ARHGEF4, ARMH3, PRR34, RPRM, IFT54, INHBE, CA5A, CDH20, EIF1, MADCAM1, SNX17, GRIA1, RAB36, MAPK11, RPS6KB1, ANGPT4, ZIM2,
TRIM5, OR1D2, CDON, CYCS, GSTA1, LOC100129648, PWAR5, FOXF1, DYNC1LI1, SGSM3, GOSR2, NTRK2, CHST8, MCF2, CYP4F11, RGS6, BCOR, LMOD1, H2BC4, TFR2, ZNF175, PFKFB4, NCR1, FOXN3-AS2, GBX1,
OR7C1, SNCB, GPR4, MAN2C1, GPR132, NCR2, FGF23, ASMTL-AS1, CACNA1I, RSF1, AGRP, LBX1, ERCC8, C2orf72, GCKR, SERPIND1, CREBZF, RDH8, CNR1, FAM204A, EPM2A, DELE1, HDAC3, GJA3, FOXD3,
PRDM1, ZFYVE9, ABCC8, LYZL6, CA6, TRMT112, AGXT, MAP2K5, PPIL2, PDPK1, NXPH4, E2F4, CNTFR, BANF1, FADS2, CAMP, INTS11, ADRA1B, ZDHHC17, EWSR1, GALR3, H2BC5, GC, TOM1L2, DIAPH2,
ZFYVE16, HTR1A, GLYAT, PKN2, DFFB, SAMD14, ATXN8OS, RFX1, DRICH1, HAUS6, CYP11A1, ZNF839, GLUD2, FMO5, EXOC7, LOC100506571, LGALS4, ERICH1, KCNQ3, OR3A3, ODAD2, NOTCH3, PGAP4, MRPL4, ZBTB40,
PDE7B, RAB40C, PPP1R17, H3C8, S1PR2, C8B, SLC6A5, MAP7D3, AQP7, AANAT, TAF5L, CCL17, C11ORF48, IFT56, PTPRB, RASL10A, CXCR2, CASP2, CYP2D6, LAMA4, ZNF614, HLA-C, ACTA2, FBXO38, CCDC33,
FOXO4, STAT6, GATA2, TEKT2, PRR11, PKLR, FRAS1, C14ORF56, FKSG49, MTNR1B, XAF1, CHP2, SNX29, DRD2, HSPA4, HES2, MVK, MAPK4, PRDM10, RING1, SEMA3F, ZNF512B, TM7SF2, LRRC3, KIF5A,
CPN2, HPRT1, NR1H4, XCR1, KCNJ6, PTPRJ, SLC25A30, ABCB11, PERP, DXO, DMXL1, CTBS, TMEM8B, RPA4, CRHR1, PLEKHA2, CSPG5, MYH13, PGLYRP1, SLC24A2, DNAAF8, POM121L2, IL12RB1, MAT1A, MRPL41,
APOC3, ADAT1, SYK, SSTR4, TNR, TAS2R14, EDN2, ARHGEF15, TCP10L, CFAP74, ELP6, SH2D3C, ZNF136, POU6F1, ALDOB, FLT4, KDM4B, PADI3, CDHR5, DGCR11, BRAF, GPATCH1, ANXA2P1, NR6A1, ZKSCAN1,
UCHL5, AADAC, PSMD4, ABL2, ZNF551, HDGFL3, CCDC30, ADGRE2, NUMB, SPATA6, DOT1L, WNT2B, UBC, WSCD1, CFAP46, PRDM12, ID2, NECAB2, HSD17B8, BCL10, DRD5, SLC38A3, GSTA3, ADCY1, CMAS,
TECTA, TREX1, PROZ, GRIN1, VAV3, ESR1, OLFM1, LUZP1, IFT70A, KHK, DIXDC1, FCGR2C, HEYL, LRP3, LIG3, SIK2, CFHR2, RAB26, RNF6, SARDH, PDPR, DMAC2L, RPL10A, ALG13, ANAPC10,
RAI1, CFHR5, IKZF1, BAZ1A, ENPEP, H2BC15, SIRT6, PPP1R12B, ADM2, OGFRL1, MSRA, SCN2B, TRIM37, KCNJ5, PDE4C, GNAQ, NEU3, ULBP1, PTEN, MINDY2, MAPK10, EYA3, HOXA3, ELAC1, LHB

Down-regulated or lower (300):
C8ORF60, MED8, SERGEF, PARG, DVL3, MON1B, PSMD2, KPNA6, TSR3, RPL41, LCAT, INPP1, ZNF3, CCDC9, ALG5, TNFSF8, BRMS1, GABARAPL3, CPNE6, LOC100505650, C3orf36, PLSCR3, KLHL1, DGKE, POMT2,
HYAL2, CAPN1, HCRTR1, SSTR5, SBSPON, IGHV5-78, LARP1, CEMIP2, PIWIL1, ACTG1, CEP55, CDC25A, SPTLC1, ACAP2, ADIPOR1, ARL2, ATP2A2, KRT38, OTUD7B, CNMD, ERGIC3, KSR1, TSPAN15, MTF2, S100A4,
NISCH, PCBP3, RPL32, NPLOC4, NIN, CDKN2A, WDR37, CHMP2B, GPR107, QTRT2, STK25, MYCBP2, SLC35F6, SOCS3, ASIC3, MAPK13, PIGT, CDCP1, CYTH1, MEF2D, MRPL40, UBA52, ABCC10, ATOSB, HERC3,
HOXD9, PPARG, TCL6, RRP15, UCHL3, RNASEH2A, MED21, COL17A1, ILK, KLHL21, ADAM20, SERINC3, RPIA, DHX34, EXO1, TRPV1, CT62, OR5I1, EDEM2, ZNF484, S100A13, LARP4B, UBE3C, PSMD11, ONECUT2,
DUSP21, MKLN1, CYLC1, CACNG5, SMAD5, MAP2K4, HMGXB3, ANXA13, NOL10, POFUT1, NDUFAF5, MVP, NOL6, AP3S2, KRT84, FOXL1, EED, USF2, TATDN2, TRAPPC4, CRX, MPPED1, HPS6, ZNF107, NCBP1,
HAND2, ATP6V0D1, KLF17P1, ERP44, ARL8B, TEAD4, SCIN, MOSPD3, VDR, ADCY10, GLRA1, NDEL1, MACF1, PRDM4, RPS18, AIP, TRIM48, JADE2, DCAF10, BCL9, ADRB2, RPN2, RBM12B-AS1, CLSTN2, SLC25A40,
EEF1A1, CRELD1, GALNT6, UBL4A, TPI1, NDUFA1, NACA2, NMRK2, ABCD2, PCMT1, HSD17B14, RPL30, XYLB, POLR2H, LDHAL6B, ADGRE5, PSMB6, DNAJC9, ART3, TRPC7, AOPEP, FRS3, NOX5, GET3, ABCF3,
DOCK5, KRT3, FOSL1, UGGT1, OLFML2B, CDC123, STYXL1, VSX1, PYGO1, LRRC8E, RFX3, PTPRS, FGD6, LAMA2, DRD4, KIFC3, RBM34, RPL21, FN1, MNT, PPP2R3A, INSR, TCN2, VPS33B, RPS23,
TOMM70, IGF1, GAL3ST4, MKRN7P, GP5, ALG3, IHH, IPPK, DUSP10, PLEKHB2, CENPT, HTR6, CHD9, GCFC2, HDGF, TBC1D2, ITPR3, PTGIR, PDGFB, NDUFA9, OR1G1, SYBU, TRAM2, POU3F1, DNAJA1,
SMG6, APBB1, MGAT3, MMP24, ACKR2, ATP1B4, EEIG1, LMO7, ZNF768, CHD3, ACADS, UBE3B, TIMM8A, HGS, YJU2B, ROBO4, SEMA4F, CHST3, OR1F2P, ALDH7A1, AKAP4, GLI3, TBC1D13, NUDT15, SFT2D2,
APEX1, PFN1, RALGAPB, AKAP5, LOC57399, PRRC2B, PEX11B, EIF2B5, USP24, CPLX2, OR7E36P, SLC26A1, NUBPL, TRDMT1, RNF187, SENP5, NR2E3, GAPDH, SMPDL3B, SAA3P, TUG1, LRRC20, ASPA, DSG2, EXOC6B,
OR7E24, LPAR1, AAR2, UBQLN3, FXYD5, P3H1, CRMP1, POLR2I, KRT8, ZDHHC24, PTPA, SGCD, MS4A2, NSMF, LAMB4, FA2H, TRIP10, DDX23, MAPKAPK2, NOP56, PRORP, SLC35B1, SLC75A1, AGTPBP1, CAMKMT

Gene set: FZD4 knockdown 96h HEPG2
